Set: LJP006 MDAMB231 24H-saracatinib-0.37
Species: Homo sapiens
Database: Enrichr library LINCS L1000 Chem Pert
Set type: genes differentially expressed after treatment with a drug or compound
Resource: https://clue.io/

Up-regulated or higher (31):
- LDOC1 (LDOC1 regulator of NFKB signaling)
- PTGER4 (prostaglandin E receptor 4)
- HLA-DMA (major histocompatibility complex, class II, DM alpha)
- GPM6B (glycoprotein M6B)
- HMGCS1 (3-hydroxy-3-methylglutaryl-CoA synthase 1)
- BCL6 (BCL6 transcription repressor)
- TFPI (tissue factor pathway inhibitor)
- SLC2A3 (solute carrier family 2 member 3)
- MINDY1 (MINDY lysine 48 deubiquitinase 1)
- ABHD2 (abhydrolase domain containing 2, acylglycerol lipase)
- LDLR (low density lipoprotein receptor)
- CXCL8 (C-X-C motif chemokine ligand 8)
- STC1 (stanniocalcin 1)
- LMO2 (LIM domain only 2)
- HERPUD1 (homocysteine inducible ER protein with ubiquitin like domain 1)
- S100A8 (S100 calcium binding protein A8)
- DUSP4 (dual specificity phosphatase 4)
- FDFT1 (farnesyl-diphosphate farnesyltransferase 1)
- DHCR24 (24-dehydrocholesterol reductase)
- GAA (alpha glucosidase)
- ZFP36L1 (ZFP36 like 1 zinc finger CCCH-type)
- TRIL (TLR4 interactor with leucine rich repeats)
- CYP4B1 (cytochrome P450 family 4 subfamily B member 1)
- MLPH (melanophilin)
- SFRP1 (secreted frizzled related protein 1)
- BCHE (butyrylcholinesterase)
- ETV1 (ETS variant transcription factor 1)
- MSMO1 (methylsterol monooxygenase 1)
- PPL (periplakin)
- DDIT4 (DNA damage inducible transcript 4)
- IDS (iduronate 2-sulfatase)

Down-regulated or lower (15):
AKAP12, CASP10, COL4A2, EIF5A, EPHB2, EZH2, FZD7, HSPA2, IGL, MMP12, NOTCH2, NUP85, PLAC8, SERPINE1, YBX3
